# Fluvoxamine (maleate)_BT-474

Organism: Homo sapiens
Source: Harmonizome dataset Tahoe Therapeutics Tahoe 100M Perturbation Atlas
Set type: drug perturbation
Association: gene-drug perturbation associations by differential expression of gene following drug perturbation
Measurement: gene expression by RNA-seq

Fluvoxamine (maleate) perturbation in BT-474 cell line (Tahoe Therapeutics)

Increased expression (100):
FTH1, HSP90AA1, RPL23, DUSP16, CEMIP, FNDC3A, EXT1, ATP2B1, VMP1, ADARB1, ERRFI1, HSP90AB1, NRIP1, PRRC2C, PDLIM5, ATP1A4, SET, SRCIN1, MT2A, FGB, ACSL3, RPS3, NTN4, ITGB1, RPS6KA3,
RNF19A, PMEPA1, RPL12, SLC7A2, ST3GAL1, SMAD3, HIVEP2, STOM, MYH9, NPM1, HSP90B1, CALM2, TSC22D2, ALCAM, SRRM2, MBOAT2, KTN1, VAV3, RPS2, AREG, MYL6, B2M, DOCK5, CSNK1A1, ABHD17C,
KLF6, SGMS1, BASP1, DHX40, ELL2, EEF2, AHR, VEGFA, ITGA2, B4GALT1, BIRC3, EPAS1, CD55, HNRNPA1, WASL, STAT1, STRN3, NFKBIA, PHF20L1, PPP1R15A, PRKD1, NR3C1, MBNL2, RNASE1, ORMDL3,
TOP2B, CEMIP2, PLK2, INSR, ARHGAP42, HSPA8, ABTB2, BCL6, S100P, LHFPL2, RPS19, ADM, PNN, IRS2, RACK1, RPL26, PRAG1, MED13L, DSPP, RICTOR, TNFAIP8, TOP2A, PDE10A, CREB5, RPS17

Decreased expression (100):
- ZMYND8 (zinc finger MYND-type containing 8)
- ACACA (acetyl-CoA carboxylase alpha)
- LASP1 (LIM and SH3 protein 1)
- GAPDH (glyceraldehyde-3-phosphate dehydrogenase)
- AGAP1 (ArfGAP with GTPase domain, ankyrin repeat and PH domain 1)
- CDK12 (cyclin dependent kinase 12)
- SCD (stearoyl-CoA desaturase)
- CATSPERB (catsper channel auxiliary subunit beta)
- ACTG1 (actin gamma 1)
- CLTC (clathrin heavy chain)
- TRPC4AP (transient receptor potential cation channel subfamily C member 4 associated protein)
- CEP250 (centrosomal protein 250)
- DNAH14 (dynein axonemal heavy chain 14)
- FBXL20 (F-box and leucine rich repeat protein 20)
- ITCH (itchy E3 ubiquitin protein ligase)
- SHANK2 (SH3 and multiple ankyrin repeat domains 2)
- PBX1 (PBX homeobox 1)
- TMEM123 (transmembrane protein 123)
- DTNA (dystrobrevin alpha)
- GRB7 (growth factor receptor bound protein 7)
- HMGCS1 (3-hydroxy-3-methylglutaryl-CoA synthase 1)
- DENND1A (DENN domain containing 1A)
- GRB10 (growth factor receptor bound protein 10)
- PARD3 (par-3 family cell polarity regulator)
- TRPS1 (transcriptional repressor GATA binding 1)
- TBL1XR1 (TBL1X/Y related 1)
- ACSS2 (acyl-CoA synthetase short chain family member 2)
- GMDS (GDP-mannose 4,6-dehydratase)
- STAU1 (staufen double-stranded RNA binding protein 1)
- PRRC2B (proline rich coiled-coil 2B)
- NDRG1 (N-myc downstream regulated 1)
- ERBB2 (erb-b2 receptor tyrosine kinase 2)
- INPP4B (inositol polyphosphate-4-phosphatase type II B)
- UQCC1 (ubiquinol-cytochrome c reductase complex assembly factor 1)
- LPP (LIM domain containing preferred translocation partner in lipoma)
- ARID4B (AT-rich interaction domain 4B)
- LOC112694756 (uncharaterized LOC112694756)
- HNRNPC (heterogeneous nuclear ribonucleoprotein C)
- VCP (valosin containing protein)
- CCSER1 (coiled-coil serine rich protein 1)
- MMP24OS (MMP24 opposite strand)
- KMT2C (lysine methyltransferase 2C)
- HNRNPA2B1 (heterogeneous nuclear ribonucleoprotein A2/B1)
- RAB22A (RAB22A, member RAS oncogene family)
- RERE (arginine-glutamic acid dipeptide repeats)
- ZFAND3 (zinc finger AN1-type containing 3)
- PTK2 (protein tyrosine kinase 2)
- SBF2 (SET binding factor 2)
- IMMP2L (inner mitochondrial membrane peptidase subunit 2)
- FASN (fatty acid synthase)
- EXOC4 (exocyst complex component 4)
- APPBP2 (amyloid beta precursor protein binding protein 2)
- KDM5B (lysine demethylase 5B)
- KIF16B (kinesin family member 16B)
- NAALADL2 (N-acetylated alpha-linked acidic dipeptidase like 2)
- PTPRK (protein tyrosine phosphatase receptor type K)
- PATJ (PATJ crumbs cell polarity complex component)
- INTS6 (integrator complex subunit 6)
- SAMD12 (sterile alpha motif domain containing 12)
- ZBTB20 (zinc finger and BTB domain containing 20)
- ASCC3 (activating signal cointegrator 1 complex subunit 3)
- EHMT1 (euchromatic histone lysine methyltransferase 1)
- IL1RAPL2 (interleukin 1 receptor accessory protein like 2)
- PPP6R3 (protein phosphatase 6 regulatory subunit 3)
- PABPC1 (poly(A) binding protein cytoplasmic 1)
- MIPOL1 (mirror-image polydactyly 1)
- LARGE1 (LARGE xylosyl- and glucuronyltransferase 1)
- PKM (pyruvate kinase M1/2)
- MLLT6 (MLLT6, PHD finger containing)
- TAS2R14 (taste 2 receptor member 14)
- NCOA6 (nuclear receptor coactivator 6)
- PRELID2 (PRELI domain containing 2)
- IGFBP5 (insulin like growth factor binding protein 5)
- FARP1 (FERM, ARH/RhoGEF and pleckstrin domain protein 1)
- FAF1 (Fas associated factor 1)
- LDHA (lactate dehydrogenase A)
- ARF1 (ARF GTPase 1)
- MSI2 (musashi RNA binding protein 2)
- JMJD1C (jumonji domain containing 1C)
- FADS2 (fatty acid desaturase 2)
- SMYD3 (SET and MYND domain containing 3)
- TCN1 (transcobalamin 1)
- PRKCA (protein kinase C alpha)
- PTPRN2 (protein tyrosine phosphatase receptor type N2)
- ITPR1 (inositol 1,4,5-trisphosphate receptor type 1)
- MAP4 (microtubule associated protein 4)
- SRPK2 (SRSF protein kinase 2)
- RAB7A (RAB7A, member RAS oncogene family)
- CNOT1 (CCR4-NOT transcription complex subunit 1)
- KRT19 (keratin 19)
- ASPH (aspartate beta-hydroxylase)
- ANKHD1 (ankyrin repeat and KH domain containing 1)
- KRT8 (keratin 8)
- PITPNC1 (phosphatidylinositol transfer protein cytoplasmic 1)
- CEACAM6 (CEA cell adhesion molecule 6)
- RAD51B (RAD51 paralog B)
- CUX1 (cut like homeobox 1)
- POTEF (POTE ankyrin domain family member F)
- ANK3 (ankyrin 3)
- ZNF124 (zinc finger protein 124)
